AM966
Homo sapiens, Harmonizome dataset DeepCoverMOA Drug Mechanisms of Action

Link: https://pubchem.ncbi.nlm.nih.gov/compound/46240292
Set type: drug perturbation
Association: gene-small molecule associations by differential expression of gene following small molecule perturbation
Measurement: protein expression by mass spectrometry

High expression (100):
MYH7B, TEN1, INO80D, KMT2B, PDE4A, KIAA0930, ZSCAN31, MAP2, UBE3B, SGCE, FBXL15, TSPOAP1, ABHD2, ZFYVE21, LTA4H, RNF220, SLC25A39, HECW1, RGN, HAUS1, TNFRSF21, NFYA, ADGRL1, ETV6, USP13,
PARPBP, FERRY3, OGG1, CDC25B, STARD9, CTTN, KCNN4, TXNDC9, FDFT1, PLIN2, TRIM8, LRP4, ADARB1, HSF2, CDC5L, ZBTB44, UBXN2B, COBL, IGFBP3, SEC61A1, TMEM184A, CHPF, ASTE1, KDM5B, SIK3,
GPR180, SMARCA2, ALDOC, ADAT1, CYBA, ZNF195, SLC35B3, ZMPSTE24, FZD7, BORA, SIVA1, FEN1, CD58, PIGX, RNF5, HNRNPL, DEAF1, PXN, ANKRD46, ATP5F1A, ATAD3A, ZBTB41, S100A5, FEM1C, WHAMM,
SNPH, RELCH, GINS1, FAM13A, SYVN1, DPY19L2, BBS9, TMC6, LTAP1, MIIP, CES2, DDX1, ARID5B, SZT2, CACNA2D2, STRIP2, HYAL2, TRIM9, TRAIP, HDAC1, FTH1, UBXN8, STK17B, RPL37, ADD1

Low expression (99):
- ARL4A (ARF like GTPase 4A)
- RCAN3 (regulator of calcineurin 3)
- PHF1 (PHD finger protein 1)
- LENG9 (leukocyte receptor cluster member 9)
- ITGB1BP1 (integrin subunit beta 1 binding protein 1)
- CCSER2 (coiled-coil serine rich protein 2)
- DHRS3 (dehydrogenase/reductase 3)
- RASGRP2 (RAS guanyl releasing protein 2)
- MARCKS (myristoylated alanine rich protein kinase C substrate)
- PHLDB3 (pleckstrin homology like domain family B member 3)
- HOXA9 (homeobox A9)
- GDE1 (glycerophosphodiester phosphodiesterase 1)
- PABPC1 (poly(A) binding protein cytoplasmic 1)
- IFT43 (intraflagellar transport 43)
- PAFAH1B2 (platelet activating factor acetylhydrolase 1b catalytic subunit 2)
- CLK4 (CDC like kinase 4)
- MBP (myelin basic protein)
- CRABP2 (cellular retinoic acid binding protein 2)
- UBE2E2 (ubiquitin conjugating enzyme E2 E2)
- CEP44 (centrosomal protein 44)
- LTBP3 (latent transforming growth factor beta binding protein 3)
- BCL2L12 (BCL2 like 12)
- CDK11A (cyclin dependent kinase 11A)
- TPM4 (tropomyosin 4)
- NAPG (NSF attachment protein gamma)
- WDR5B (WD repeat domain 5B)
- SGTA (small glutamine rich tetratricopeptide repeat co-chaperone alpha)
- CLDN7 (claudin 7)
- ANAPC16 (anaphase promoting complex subunit 16)
- ABHD15 (abhydrolase domain containing 15)
- TRIT1 (tRNA isopentenyltransferase 1)
- FN1 (fibronectin 1)
- RDH10 (retinol dehydrogenase 10)
- SRXN1 (sulfiredoxin 1)
- AK2 (adenylate kinase 2)
- SERPINE1 (serpin family E member 1)
- CERS2 (ceramide synthase 2)
- CRCP (CGRP receptor component)
- CALU (calumenin)
- HMGCR (3-hydroxy-3-methylglutaryl-CoA reductase)
- MARK2 (microtubule affinity regulating kinase 2)
- FKBP14 (FKBP prolyl isomerase 14)
- PPIE (peptidylprolyl isomerase E)
- UTP25 (UTP25 small subunit processome component)
- POLR3K (RNA polymerase III subunit K)
- TERF2IP (TERF2 interacting protein)
- BCAR3 (BCAR3 adaptor protein, NSP family member)
- BAHD1 (bromo adjacent homology domain containing 1)
- TTLL5 (tubulin tyrosine ligase like 5)
- TRIM39 (tripartite motif containing 39)
- MYORG (myogenesis regulating glycosidase)
- SYTL3 (synaptotagmin like 3)
- FKBP1A (FKBP prolyl isomerase 1A)
- FBXL3 (F-box and leucine rich repeat protein 3)
- USP43 (ubiquitin specific peptidase 43)
- DUSP5 (dual specificity phosphatase 5)
- RCHY1 (ring finger and CHY zinc finger domain containing 1)
- WTAP (WT1 associated protein)
- SLC7A2 (solute carrier family 7 member 2)
- TNFRSF12A (TNF receptor superfamily member 12A)
- TNS1 (tensin 1)
- RPE (ribulose-5-phosphate-3-epimerase)
- CD63 (CD63 molecule)
- RND3 (Rho family GTPase 3)
- RAP1B (RAP1B, member of RAS oncogene family)
- RUBCN (rubicon autophagy regulator)
- ZNF410 (zinc finger protein 410)
- SOCS2 (suppressor of cytokine signaling 2)
- FGFBP1 (fibroblast growth factor binding protein 1)
- ARFGEF3 (ARFGEF family member 3)
- OSTF1 (osteoclast stimulating factor 1)
- BIRC5 (baculoviral IAP repeat containing 5)
- UBE2A (ubiquitin conjugating enzyme E2 A)
- B4GALT2 (beta-1,4-galactosyltransferase 2)
- DDHD1 (DDHD domain containing 1)
- FUBP1 (far upstream element binding protein 1)
- HSPB1 (heat shock protein family B (small) member 1)
- BSDC1 (BSD domain containing 1)
- DUSP4 (dual specificity phosphatase 4)
- KIF1B (kinesin family member 1B)
- NDUFAF6 (NADH:ubiquinone oxidoreductase complex assembly factor 6)
- RBPJ (recombination signal binding protein for immunoglobulin kappa J region)
- VSIR (V-set immunoregulatory receptor)
- WSB2 (WD repeat and SOCS box containing 2)
- PRKX (protein kinase cAMP-dependent X-linked catalytic subunit)
- RFFL (ring finger and FYVE like domain containing E3 ubiquitin protein ligase)
- MLPH (melanophilin)
- TNKS2 (tankyrase 2)
- SNRPF (small nuclear ribonucleoprotein polypeptide F)
- C6orf132 (chromosome 6 open reading frame 132)
- TECPR1 (tectonin beta-propeller repeat containing 1)
- MOSPD1 (motile sperm domain containing 1)
- ELAC2 (elaC ribonuclease Z 2)
- F3 (coagulation factor III, tissue factor)
- CDC42EP3 (CDC42 effector protein 3)
- CHD9 (chromodomain helicase DNA binding protein 9)
- POLR3E (RNA polymerase III subunit E)
- CPA4 (carboxypeptidase A4)
- MDP1 (magnesium dependent phosphatase 1)
